Set: LJP005 SKBR3 24H-geldanamycin-1.11
Species: Homo sapiens
Database: Enrichr library LINCS L1000 Chem Pert
Set type: genes differentially expressed after treatment with a drug or compound
Resource: https://clue.io/

Up-regulated or higher (93):
- A2M (alpha-2-macroglobulin)
- ABAT (4-aminobutyrate aminotransferase)
- ACSM3 (acyl-CoA synthetase medium chain family member 3)
- AFF1 (ALF transcription elongation factor 1)
- AKAP9 (A-kinase anchoring protein 9)
- ASPM (assembly factor for spindle microtubules)
- AUTS2 (activator of transcription and developmental regulator AUTS2)
- AZGP1 (alpha-2-glycoprotein 1, zinc-binding)
- BAG3 (BAG cochaperone 3)
- BEX1 (brain expressed X-linked 1)
- BNIP3L (BCL2 interacting protein 3 like)
- C1S (complement C1s)
- CA12 (carbonic anhydrase 12)
- CAP2 (cyclase associated actin cytoskeleton regulatory protein 2)
- CEACAM7 (CEA cell adhesion molecule 7)
- CFB (complement factor B)
- CLEC11A (C-type lectin domain containing 11A)
- COBL (cordon-bleu WH2 repeat protein)
- CRYAB (crystallin alpha B)
- CRYZ (crystallin zeta)
- CSRP2 (cysteine and glycine rich protein 2)
- CXCL13 (C-X-C motif chemokine ligand 13)
- CYFIP2 (cytoplasmic FMR1 interacting protein 2)
- DAB2 (DAB adaptor protein 2)
- DCN (decorin)
- DENND1B (DENN domain containing 1B)
- DNAJB1 (DnaJ heat shock protein family (Hsp40) member B1)
- DNAJB9 (DnaJ heat shock protein family (Hsp40) member B9)
- DSP (desmoplakin)
- EGFR (epidermal growth factor receptor)
- ENPP2 (ectonucleotide pyrophosphatase/phosphodiesterase 2)
- FABP1 (fatty acid binding protein 1)
- FAM8A1 (family with sequence similarity 8 member A1)
- FXR1 (FMR1 autosomal homolog 1)
- GOLGB1 (golgin B1)
- GPM6B (glycoprotein M6B)
- GUSBP11 (GUSB pseudogene 11)
- HSP90AA1 (heat shock protein 90 alpha family class A member 1)
- HSP90AB1 (heat shock protein 90 alpha family class B member 1)
- HSP90B1 (heat shock protein 90 beta family member 1)
- HSPA4L (heat shock protein family A (Hsp70) member 4 like)
- HSPA5 (heat shock protein family A (Hsp70) member 5)
- HSPA6 (heat shock protein family A (Hsp70) member 6)
- HSPA8 (heat shock protein family A (Hsp70) member 8)
- HSPD1 (heat shock protein family D (Hsp60) member 1)
- HSPH1 (heat shock protein family H (Hsp110) member 1)
- IFITM1 (interferon induced transmembrane protein 1)
- IGFBP4 (insulin like growth factor binding protein 4)
- IGKV4-1 (immunoglobulin kappa variable 4-1)
- IGLL3P (immunoglobulin lambda like polypeptide 3, pseudogene)
- ITPRID2 (ITPR interacting domain containing 2)
- JARID2 (jumonji and AT-rich interaction domain containing 2)
- JMJD6 (jumonji domain containing 6, arginine demethylase and lysine hydroxylase)
- KIF14 (kinesin family member 14)
- KIF20A (kinesin family member 20A)
- KLHDC10 (kelch domain containing 10)
- KRT13 (keratin 13)
- LAMB1 (laminin subunit beta 1)
- LAMP3 (lysosome associated membrane protein 3)
- LAPTM4B (lysosomal protein transmembrane 4 beta)
- LOC100272216
- LOC100506168
- LTA4H (leukotriene A4 hydrolase)
- LUM (lumican)
- MFAP4 (microfibril associated protein 4)
- MMUT (methylmalonyl-CoA mutase)
- N4BP2L2 (NEDD4 binding protein 2 like 2)
- NDRG1 (N-myc downstream regulated 1)
- NUCB2 (nucleobindin 2)
- PDCD4 (programmed cell death 4)
- PDZK1 (PDZ domain containing 1)
- PRCP (prolylcarboxypeptidase)
- PTN (pleiotrophin)
- PTP4A1 (protein tyrosine phosphatase 4A1)
- RGS2 (regulator of G protein signaling 2)
- S100P (S100 calcium binding protein P)
- SAT1 (spermidine/spermine N1-acetyltransferase 1)
- SEMA3B (semaphorin 3B)
- SLC11A2 (solute carrier family 11 member 2)
- SLC25A4 (solute carrier family 25 member 4)
- SLC26A2 (solute carrier family 26 member 2)
- SPRR3 (small proline rich protein 3)
- SPRY1 (sprouty RTK signaling antagonist 1)
- ST13 (ST13 Hsp70 interacting protein)
- TBC1D8 (TBC1 domain family member 8)
- TENT5A (terminal nucleotidyltransferase 5A)
- TGM2 (transglutaminase 2)
- TIMP3 (TIMP metallopeptidase inhibitor 3)
- TOB1 (transducer of ERBB2, 1)
- TTN (titin)
- UBXN7 (UBX domain protein 7)
- XBP1 (X-box binding protein 1)
- ZNF451 (zinc finger protein 451)

Down-regulated or lower (63):
BHLHE41, PRSS2, NQO1, COL10A1, SYNGR3, RGS13, BGN, MMD, IER3, TSPAN8, KRT7, SCD, PYCR1, EVI2A, ABHD3, IKBKE, PNP, CKLF, MT1X, VIM, CSGALNACT1, INHBA, FXYD6, INHBB, EIF4EBP1,
ABCB6, SLC39A14, SET, ARPC1B, FILIP1L, PFKP, NFKBIA, DCTPP1, ATF3, TNFRSF12A, PXMP2, RELB, DHRS2, SORBS3, SERPINE1, CDC45, ID3, LOC728855, POLE2, PLAU, ID2, ANXA5, COL11A1, PMEPA1, SCARB1,
GCHFR, THBS1, EPB41L4B, PRKCD, PLN, FXYD5, MYBL2, CDC25A, POLR2I, AMIGO2, LMCD1, TLE1, WTAP
